Organism: Mus musculus
Source: Enrichr library SysMyo Muscle Gene Sets
Set type: genes differentially expressed in disease samples or models against controls
Resource: http://sys-myo.rhcloud.com/

Down-regulated or lower (72):
Ctsw Rpl12 Kap Slc6a4 3000002C10Rik 4921511C10Rik Hoxb2 GM37874 Hgh1 Pdp2 Zar1 Ccdc122 Oosp1 Mrgpra3 Slc25a1 Sytl2 Gm10710 Mybpc3 Pim1 Grip2 Tmc4 Mcm10 Dipk1b Scgb3a2 Nat8l
Rflna Snhg18 Mgst1 Or51b6 Lgals12 Dcst1 Acly Sdr16c5 Hcar2 Grem2 Ca5b Ghrl Ccdc57 Insc Tmem45b 1300002E11Rik Ces1f Krt4 Mgst2 Vpreb3 Slc36a2 Peds1 Mc3r Aacs Tkt
Orm3 Gm15999 Retn Aldh9a1 Cd19 Zfp994 Krt86 Rims2 Zfp799 C330024D21Rik Slc25a10 Unc80 Fam216b Zfp202 Tnfsf10 Npr1 Cfd Fasn Cdo1 Asphd1 Ccdc169 Alpi

Set: MGS1488 Murine skel muscle high fat diet 5d v control GSE73036
Study: GSE73036
